# AD-72-RI24_0.1uM

Organism: Homo sapiens
Source: Harmonizome dataset NIBR DRUG-seq U2OS MoA Box Gene Expression Profiles
Set type: drug perturbation
Association: gene-drug perturbation associations by differential expression of gene following drug perturbation
Measurement: gene expression by RNA-seq

Dose=0.1uM, 3-(8-((Dimethylamino)methyl)-6,7,8,9-tetrahydropyrido(1,2-a)indol-10-yl)-4-(1-methyl-1H-indol-3-yl)-1H-pyrrole-2,5-dione, Protein Kinase C (PKC) Inhibitors targeting PRKCH, PRKCZ (Novartis, 5084)

Increased expression (58):
- NPC2 (NPC intracellular cholesterol transporter 2)
- RPL10A (ribosomal protein L10a)
- RPL34 (ribosomal protein L34)
- RPS16 (ribosomal protein S16)
- SRP14 (signal recognition particle 14)
- FKBP1A (FKBP prolyl isomerase 1A)
- CD63 (CD63 molecule)
- SERPINB6 (serpin family B member 6)
- RPS13 (ribosomal protein S13)
- FXYD6-FXYD2 (FXYD6-FXYD2 readthrough)
- SMIM29 (small integral membrane protein 29)
- RPL11 (ribosomal protein L11)
- RPS4X (ribosomal protein S4 X-linked)
- GSN (gelsolin)
- TUBA1A (tubulin alpha 1a)
- RPS17 (ribosomal protein S17)
- LDHB (lactate dehydrogenase B)
- RPL5 (ribosomal protein L5)
- PCLAF (PCNA clamp associated factor)
- GLRX (glutaredoxin)
- CCDC181 (coiled-coil domain containing 181)
- CXCL14 (C-X-C motif chemokine ligand 14)
- RPS8 (ribosomal protein S8)
- GID8 (GID complex subunit 8 homolog)
- VKORC1 (vitamin K epoxide reductase complex subunit 1)
- RPL6 (ribosomal protein L6)
- ZCCHC24 (zinc finger CCHC-type containing 24)
- RPL23 (ribosomal protein L23)
- BEST1 (bestrophin 1)
- S100A11 (S100 calcium binding protein A11)
- HBP1 (HMG-box transcription factor 1)
- ZNF90 (zinc finger protein 90)
- EGR2 (early growth response 2)
- IFITM3 (interferon induced transmembrane protein 3)
- IFI27L2 (interferon alpha inducible protein 27 like 2)
- NDUFS2 (NADH:ubiquinone oxidoreductase core subunit S2)
- MAGED1 (MAGE family member D1)
- ZC3H11A (zinc finger CCCH-type containing 11A)
- CALM2 (calmodulin 2)
- SUPT5H (SPT5 homolog, DSIF elongation factor subunit)
- RPS23 (ribosomal protein S23)
- LEMD1 (LEM domain containing 1)
- NAP1L1 (nucleosome assembly protein 1 like 1)
- SF3B6 (splicing factor 3b subunit 6)
- CCN2 (cellular communication network factor 2)
- RPL23A (ribosomal protein L23a)
- DHX15 (DEAH-box helicase 15)
- CDKN3 (cyclin dependent kinase inhibitor 3)
- MRPL48 (mitochondrial ribosomal protein L48)
- ENC1 (ectodermal-neural cortex 1)
- UBE2E3 (ubiquitin conjugating enzyme E2 E3)
- NLRP4 (NLR family pyrin domain containing 4)
- POLD4 (DNA polymerase delta 4, accessory subunit)
- TAF7 (TATA-box binding protein associated factor 7)
- STMN1 (stathmin 1)
- PXMP2 (peroxisomal membrane protein 2)
- FDFT1 (farnesyl-diphosphate farnesyltransferase 1)
- RRM2 (ribonucleotide reductase regulatory subunit M2)

Decreased expression (442):
EEF2, TXNRD2, REXO2, ALDH1B1, RCC2, FKBP4, PIKFYVE, NDUFAF8, KRT81, TRIM58, TAGLN2, PCK2, BCL7C, CCDC85B, TFDP1, CLIC1, VGF, PHLDA3, ZFPM1, ANO2, NPPB, PAAF1, GADD45A, TARDBP, POLR2E,
SRMS, SPEG, TNS1, PPP5C, EDN2, GPC1, MRPL23, SNAPC1, SCRIB, PEX14, AP2S1, RHOC, DNAJB2, NHP2, CSRP1, ATF4, ATP1A4, LAYN, URM1, MBOAT7, LMNA, RPS6KA4, MRPL12, FJX1, ARFGAP1,
RPP30, RPL29, MRPS34, TMEM54, NME1-NME2, CENPX, SDC4, MFSD2B, PPME1, QSOX1, MYDGF, PEA15, MRM1, HMGA1, TGFB1, SAC3D1, SLC25A39, TJAP1, ECSIT, RIPOR2, BMP4, APTX, KRT80, POLD2, SH3RF3,
TRPC4AP, SIGMAR1, CAV1, SUGP1, TMED3, SLC2A1, SPHK1, TUBB6, EIF4EBP1, GPX1, WNT5A, EGFL7, NELFB, POP7, CIC, EHD1, DDOST, TBP, MRPL42, MPDU1, TARS2, PSMD3, MRPS7, MAP3K11, TK1,
KPTN, YBX3, CAVIN1, EIF5AL1, CALM3, MYL9, TMEM158, TSR3, TIMM13, AP1S1, PYCR1, SLC16A2, COMT, ISOC2, FLNC, TOMM40, PHF19, CCDC124, PKM, CHMP1A, UBL4A, ATAD3A, SMDT1, RASAL2, MAK16,
PDLIM2, BRAT1, CCDC28B, DRAP1, EEF1A2, TXNL4A, LAPTM4A, SLC52A2, PLD3, MAGEC1, E2F1, NT5C3B, GALE, GNB2, RAB11FIP5, TIMM22, PCBP4, P4HB, RPUSD3, GPATCH3, TUBB2B, INPP4A, TSPAN4, MPST, COPS8,
ARHGDIA, NPM3, ZNF511, EPN1, MAPK3, ANKHD1-EIF4EBP3, PNMA1, SERINC2, CDC34, PRELID1, SNRPB, JPT1, CRABP2, THY1, FOXJ2, DOHH, RPS2, NIP7, CLU, ZYX, SLC39A1, BIRC2, RPS19BP1, MFGE8, FDXR,
MRPS18A, SLC30A5, MCM8, CYTH3, AIFM2, HS1BP3, WDR74, OAZ1, HMBS, ANKRD9, MFAP5, LARP1, GYS1, MOGS, GPX3, TBC1D2B, RNF187, NAT8, NME4, EIF3B, TNFRSF12A, LSP1, COL4A2, RORA, RRS1,
MOB3B, FPGS, GNL1, LRRC59, IMP4, TSSC4, ZNF227, TXNRD1, PDCD2, SLC39A3, PWP2, FUS, SELENON, LIMK2, NOP56, MRTO4, WHAMM, TOMM70, RCOR1, BCAM, MBLAC1, NCBP3, PRNP, OGFR, FLNA,
ZNF592, IRAK1, NCLN, PLCD3, TMEM161A, EDN1, ACOT7, DVL2, EIF4G1, MXRA8, OAZ2, CENPV, BCL9L, RAB1B, YDJC, PTPMT1, AMOTL2, TMEM11, SHMT2, LRRFIP2, ZHX3, PSMD1, SNAPC2, CYB561D1, ZER1,
RANGAP1, NPDC1, EPS8L2, LMF2, SLC35F6, PFDN6, FDX2, TYRO3, LOC112694756, CENPB, AP1B1, MAFK, TELO2, AOX1, ADGRE5, SORBS3, PPP1R14B, SIN3B, KCMF1, SESN2, MLF1, SNF8, XTBD1, RBM15, WWC1,
UCK2, PVR, YKT6, KXD1, SNRPC, POLR2F, VCP, CISD3, GPS1, DCTPP1, RRAS, ANXA8L1, FDX1, CPA4, POLDIP3, TMED9, RAB35, TRAIP, PRPF31, DHX37, BAIAP2, URB2, RNF166, PRPF8, METTL26,
SGTA, ATF7, WNT9A, DLK2, MYO5A, PDE2A, RIC1, MTA1, TSPAN17, NUTF2, MAB21L4, ITPR3, TSPO, CAPZB, MTFP1, MTSS2, TRNP1, MRPL4, ARSI, ARRB2, SLC1A5, SLC25A26, PANX1, DOK7, PI4K2A,
CLPTM1, DHODH, C17orf58, NGLY1, RDH11, BOK, PIP5K1A, RAB29, RBM14-RBM4, UQCC2, RALY, PFKFB4, SLC25A22, BYSL, RP9, UBAC2, DBN1, TAF6L, PSMD4, RTN4R, USP12, CTSH, ENHO, JMJD7-PLA2G4B, PROSER2,
DOK1, ARAP1, ADGRB1, LRRN2, AFAP1L1, TUSC2, MINPP1, ECHS1, RAB11FIP1, AGAP6, RRP7A, NFS1, FAAP100, ANKH, TPRG1L, CD99L2, CTTNBP2NL, RPL8, ZDHHC12, PIP4P1, PLOD1, GADD45GIP1, GRINA, PTGES2, CD151,
MAPKAPK2, C11orf24, GUK1, CCNE1, SEC14L3, CAPNS1, COL13A1, DPH2, TCF15, HM13, TOMM22, TMEM184B, JMJD6, AHCY, ADM5, SEMA4C, CADM1, MEGF8, LAMA5, TSEN54, CDC42EP1, MROH6, RAD50, STIP1, TAGLN,
ALG3, SRSF11, TRAPPC6B, ARF1, CDPF1, CNOT3, NOP16, RPH3AL, UBE2O, ZNF175, GON4L, LRRC45, USP5, PLAU, LSM4, ARPC2, SMG5, BORCS6, SUMO1, DNM2, EMD, ISOC1, RAD54L, CUTA, PGP,
BRD9, EIF6, MAZ, TRAPPC3, FBXO31, KMT2B, GRK5, FLNB, TCF7L1, TUFM, KCTD11, USP7, PHB2, SETD7, MAP2K1, MARVELD1, FAAP20

Link: https://pubchem.ncbi.nlm.nih.gov/compound/5084
